Organism: Homo sapiens
Source: CM4AI KOLF21J CRISPRi Gene Perturbation Atlas, Harmonizome

Up-regulated genes (191):
YPEL4, TMEM44, ERCC6, HESX1, MPIG6B, SLC12A3, PRPH, SLC22A16, FAM240C, CRYBA1, ASTL, CYP2C19, SLC6A2, PRRT4, CDK11A, MAGEA10, MYH6, MMP13, TDRD10, EPHX2, VRK1, FAM237A, PPP1R3G, ALG10B, FPR2,
CLEC3B, AKIP1, HOXD1, TBX22, MMP12, SOST, DERPC, H2BC13, APOBEC3H, TTLL6, COA3, B4GALNT1, HAGH, C10orf88, KLHL35, MCIDAS, PRUNE2, VCX3B, PLAAT3, ABCA4, MAP4K4, CALCB, IL23R, S100Z, C14orf132,
HSPG2, ALK, MEIKIN, GJB3, ADAM18, VWF, THOC6, SPINT3, NPC1L1, NPIPB2, GSTT4, ATOH7, FBXL2, CBY2, ADRA2C, ADCYAP1, ANGPTL6, CGNL1, BCDIN3D, CFAP47, DLG2, OR9H1, C3orf22, RASGRP1, OR51M1,
LIG4, KLK11, C2CD4A, RSPH9, CCR3, MLN, NOPCHAP1, LRRN4, PRRT1, SLC26A4, UFM1, AKR1C2, SHMT2, RBMXL2, HGD, CIDEA, TMEM213, IRAG2, SPACDR, AKR1D1, GAD1, SIM2, YJEFN3, CDKN2B, SERPINA11,
PSG9, ABCC11, GUCY1A1, GOLGA8R, POLR2L, KIF4B, MBD3L3, DNAAF1, KRTCAP2, HMX1, ELK3, NME3, SPINK1, STEAP4, PCDHA1, SLC35G5, PRG2, NSMF, NPR3, THEM5, GEMIN8, SYTL4, A1CF, MINAR2, DMTN,
CDH8, FAM234A, EDDM3A, RAB3IL1, TSPAN19, DSN1, DRC5, SERPINB8, ASCL2, HSPA1A, STAP1, TMEM86B, GPR162, RHAG, TRARG1, KRT15, TAS2R5, SCGB1A1, SUN3, RARG, RNF103, LYNX1, TBC1D28, AVPR1A, FABP9,
PPP1R27, TRPC5OS, DUOXA1, TM2D3, CLEC6A, NKPD1, ARR3, IL22RA1, ANO3, TPTE, TMEM191B, IL16, IZUMO4, NRROS, COL5A3, PVRIG, MAGEB17, PPARGC1A, RHCG, GOLGA8N, GJB2, APOBEC4, SFTPB, NMBR, CFI,
PABPC1L2B, TBX15, AZIN2, TULP4, MAPK11, EPHA5, PGR, HES2, GAGE12H, MYBPC1, SLC35D3, ITGA4, PTH1R, MAB21L4, SLPI, ATF6

Silenced gene: SLC25A38
